CPC003 VCAP 6H-jtc 801-10.0
Homo sapiens, Enrichr library LINCS L1000 Chem Pert

Set type: genes differentially expressed after treatment with a drug or compound
Resource: https://clue.io/

Up-regulated or higher (14):
HSP90B1, FOXC2, DICER1, HSPH1, KCNMA1, NOTCH1, INF2, GLUL, ZNF586, ZNF329, IFI44L, MELK, IL6ST, C5

Down-regulated or lower (2):
- MAPK13 (mitogen-activated protein kinase 13)
- CRB1 (crumbs cell polarity complex component 1)
